Organs organismal multicellular hypermethylation examined, PMC5862281 (Table3)
Homo sapiens, Enrichr library Table Mining of CRISPR Studies

Study: PMC5862281
Set type: hits from tables of published CRISPR screens

Genes (45):
ALX1, ALX4, ASCL2, BARHL2, DLX5, EBF1, EGR2, EMX2, EOMES, FOXD3, FOXE3, FOXG1, GBX2, GCM2, GFI1, HAND2, HOXA7, HOXA9, HOXB4, HOXB6, HOXD12, HOXD9, IRF4, MKX, MSC,
MYOD1, NR2E1, PAX7, POU3F3, POU4F1, POU4F2, PRDM14, RUNX3, SALL3, SALL4, SIX6, SOX11, SOX14, SOX17, TBX20, TLX3, TP73, TWIST1, WT1, ZIC1
